Gene set: BRD-K65127260
Species: Homo sapiens
Database: Harmonizome dataset LINCS L1000 CMAP Chemical Perturbation Consensus Signatures
Set type: small molecule perturbation
Association: gene-small molecule associations by differential expression of gene following small molecule perturbation
Measurement: gene expression by L1000 assay

Increased expression (34):
MT2A, MAGED2, ENO3, PKNOX2, TCTA, SYNGR3, NCKAP1L, SHROOM2, APLNR, MAN1C1, COBL, RAB20, MGLL, KLHL41, HOPX, CACNA1G, SRGAP3, USE1, HILPDA, CYP2C9, INPP5B, ANXA9, EZR, SERPINA6, CLDN7,
IQGAP2, ARHGEF6, HMG20B, CAMK2N1, MVB12B, CYP3A4, PCGF3, TIE1, NAP1L4

Decreased expression (62):
WDTC1, PSMD2, MAP7, MCCC1, PPARA, CLIC4, P2RX3, CYSLTR2, DPEP3, PRKACG, DDC, DBH, YWHAQ, SLC22A2, KLHL1, MPL, TLX2, FXR1, CHRNA3, MSH3, RFC4, MAP2K6, ASB4, ZNF280B, TLR6,
AKAP4, GRK6, SIX3, TSPO2, RARB, TAAR5, FOXP3, CD177, PBOV1, PARD6A, CNNM1, PRR7, TXNDC9, ANO3, ADAM20, NCR2, CIITA, SRC, PRAMEF11, AMBN, CEMIP, IL7, RAPSN, STEAP4, GPR6,
CDKL1, S1PR2, MCTP1, TSPYL1, RGS14, PIGZ, ZBTB18, USF2, KCNK2, THAP12, UNC119B, IL15
